# PRC2 Deficiency Up-Regulated Genes At 3 Mon PMID27526204

Organism: Mus musculus
Source: Enrichr library HDSigDB Mouse 2021
Set type: gene signatures collected for Huntington's disease research
Resource: https://www.hdinhd.org/

Genes (51):
Aldh1a2, Amn, Asb4, Barx1, Bnc2, Calcr, Ccnd1, Cd44, Cdc50b, Cdhr1, Cdkn2a, Cnmd, Cox6b2, Dmrt3, Dsp, Foxd1, Fst, Gata3, Gpr101, Hacd4, Hoxc4, Hoxc8, Hoxd8, Insyn2b, Irx2,
Irx3, Irx5, Lgals3, Lypd1, Nkx6-1, Onecut2, Otof, Pitx2, Pnmt, Pou4f1, Pou4f2, Pygl, Ripk4, Runx3, S100a10, Scarf2, Sfmbt2, Six6, Skor1, Spp1, Tal1, Tbx2, Tfap2c, Twist1, Vgll2,
Wt1

Study: PMID:27526204
